# Lomustine-8.75 mg/kg in Corn Oil-Rat-Spleen-3d

Organism: Rattus norvegicus
Source: Enrichr library DrugMatrix
Set type: genes differentially expressed in rat or human cells and tissues after a compound
Resource: https://ntp.niehs.nih.gov/drugmatrix/

Up-regulated or higher (256):
Abhd8, Abi1, Abi3bp, Abtb2, Acyp1, Akt1, Aldh3a2, Anapc2, Ankrd13c, Ap2m1, Arf4, Arhgap27, Arhgdib, Arhgef18, Arl5c, Arl8b, Arrb2, Asic3, Atg12, Atp2b1, Atp5f1a, Baat, Bri3, Bst1, Bzw2,
C17h6orf62-ps1, Capn15, Cblb, Ccl6, Ccng1, Ccnt2, Ccz1, Cd53, Cd74, Cdc50a, Cdv3l1, Cebpd, Chst10, Churc1, Cic, Clec4a3, Clp1, Clta, Clu, Cnp, Col4a5, Cotl1, Cox7a2l, Cp, Cxxc5,
Dalrd3, Dapk1, Ddx50, Ddx6, Dennd5a, Diaph1, Dstn, Dusp2, Dusp3, Dync1i2, Dyrk2, Ece1, Eef1g, Eif3h, Enc1, Etnk1, Ewsr1, Fcmr, Fermt3, Fgl2, Fkbp5, Foxn3, Fyttd1, G3bp2, Gabarap,
Ghdc, Glod5, Glul, Gmfg, Gnb1, Gpha2, Gpnmb, Gsta2, Hfe, HIAT1, Hnrnpk, Hopx, Ibsp, Ifngr1, Il16, Inhbe, Inpp5b, Ip6k1, Irf2bpl, Irf7, Jchain, Jmjd1c, Kank1, Katnbl1, Kcna2,
Kmt2c, Lage3, Laptm5, Lcp1, Lcp2, Leng9, LOC100910973, LOC120101643, Lsm14a, Lsm5, Lsp1, Ltv1, Lyz2, Marcks, Mat2b, Mfge8, Mgat3, Mgp, Mrfap1, Mrps5, Msl1, Msl2, Mtdh, Mtmr10, Mtus1,
Mxd4, Mycbp2, Myo9b, Ncoa1, Ndufb8, Nek9, Nlgn2, Notch2, Npc2, Nptxr, Npy, Orai1, Pabir1, Pacc1, Pan3, Park7, Pcbp1, Pcmtd2, Pdgfrb, Pecr, Pgap6, Pgk1, Pik3cd, Pip5k1c, Pklr,
Pld2, Pnpla2, Pon2, Popdc2, Ppp2cb, Ppp3r1, Prelid1, Prph, Prr13, Psme2, Ptcd3, Ptpn11, Ptpn6, Ptpn7, Ptprc, Pts, Qki, Rai14, Rapgef5, Rassf5, Rbis, Rbm25, Rbm3, Rbm39, Rere,
Rfc1, Rilpl2, Rnase4, Rnaset2, Rnpc3, Rnps1, Rpl23, Rpl29, Rpl32, Rpl35a, Rpl6, Rps11, Rps20, Rps5, Rps6, Rps8, Rras2, Rreb1, Rrp7a, Rsl1d1, RT1-DMb, Sars1, Selenoh, Serpinb9, Serpini2,
Sesn1, Sh2b1, Sh3bgrl3, Shisa5, Shmt2, Slc40a1, Slc7a12, Slco2b1, Slk, Slpi, Smad5, Smap2, Snn, Snrpel1, Snw1, Snx5, Son, Sp110, Spon2, Spop, Srrm2, Stap1, Stk10, Sult1a1, Sumo3,
Sypl1, Tacr1, Tagln, Tcf4, Tcf7, Tgoln2, Tln1, Tns1, Tpm2, Trappc13, Trim5, Trpm7, Tsc22d3, Txn1, Txnip, Ubl3, Uqcrh, Usp2, Vdac3, Vegfa, Vmp1, Vps51, Wbp1l, Wdr1, Wipf1,
Wsb2, Zfp219, Zfp36l1, Zfp36l2, Zfx, Zup1

Down-regulated or lower (344):
Apeh, Aif1, Spcs3, Pop7, Psmb9, Psmb10, Copb2, Git2, C1qc, Gtpbp2, Cdca8, Ndufs7, Alad, RGD1564906, Hemgn, Kansl1l, Ptpro, Dhrs11, Rheb, Tle5, Prdx4, Abtb1, Kat2b, Bckdk, Rexo2,
Tspan8, Fancd2, Vps29, Fam98a, Ccr5, Cdc42, Mkrn1, Lgals3bp, Mdc1, Gtf2b, Xpo7, Tardbp, Dnajc9, Bloc1s2, Fn3k, Incenp, Psmb7, Nap1l4, Kansl2, Atp5mc1, Hmox1, Anapc5, Zfand6, Gadd45a, Rps7-ps20,
Psmd6, Babam2, Bcas2, Kcnn4, Rack1, Prdx2, Psma6, Idh3g, Mcm4, Plac8, Scoc, Atp5mc3, Rpsa, Hnrnpm, G0s2, Abcb10, Tmem176a, Slc48a1, Hmgb2, Fbxo7, Pias3, Nxt1, Wdr45, Psmd5, Isca1,
Cops9, Slc16a1, Fech, Racgap1, Eif3g, Araf, Srsf5, Hikeshi, Puf60, Hipk1, Tfrc, Hmbs, Wbp2, Swi5, Tmem50a, Apoe, Pgam1, Smox, Actl6a, Fcna, C1qb, Nedd8, Psmb3, Dctpp1, Fam117a,
Pfdn1, Anxa1, Ppp1r9b, Mpst, Timm13, LOC100912041, Ccdc80, S100a4, Cox5a, Prc1, Bcl2l13, Rhog, Eln, Cnppd1, Timm23, Ybx3, Ly86, Rarres2, Ppp1cc, Exosc4, Ccl5, Samd9, Tyms, Spc24, C1qa,
Ywhah, Taldo1, Gins1, Ctbp1, Rfc3, Mrpl53, Mgat1, Calm3, Bin1, Tcp1, Cd48, Trir, S100a9, Dohh, Mybl2, Rps10, Snx3, Eif2s1, Rraga, Stmp1, Mpp1, Cdc45, Tubb4b, Exosc7, Larp7,
Degs1, Zfyve21, Unc119, Kel, Pnp, Tln2, Cdr2, Npm1, Mmp14, Tmem14c, Cdk1, Cdkn2c, Urah, Atp5pb, Hdac1, Tpt1, Kmt5a, Gclm, Ssna1, Etf1, Atp6v1c1, Ssr2, Ppp3ca, Dlgap5, Atp5mc2,
Nudt21, Gstp1, Rpl10a, Pole4, Akr1a1, Ca2, Pcna, Gypc, Skap2, Rnf19a, Mob2, Nup35, Gars1, Rnh1, Mrpl17, Ccna2, Pnrc2, Tmcc2, Phb2, Hk1, Stradb, Dut, Ifrd2, Dynll1, Sar1b,
Sod1, Alox15, Lamtor1, Cfl1, Ciao2a, Lypla2, Itm2c, Slc25a3, Nup210, Clns1a, RGD1565157, Nfkb1, Dnase1l3, Pttg1ip, Parl, Haus4, Cnot8, Eif2s2, Rps15, Dek, Sub1, Alas2, Lig1, Rpl39, Top1,
Cd36, Sdhb, Tmem223, Rfwd3, Fth1, Psmc5, Trak2, Anp32e, Itpa, Cycs, Atp5po, Polr2g, Cd40, RT1-Da, Tnf, Mki67, Psmc4, Ndufa5, Kmt5c, Gata1, Pilrb2l2, Psmc2, Uqcc2, Erp29, Hspa8,
Arl4a, Fam111a, Arf5, Ifit1, Prps1, Memo1, Cmpk2, Maf1, Prdx1, Tubb5, Bnip3l, Cuta, Cpeb4, Sf3b2, Rps6kb1, Yipf5, Bola3, Ctss, Slc7a7, Ypel3, Coq3, Rrm1, Msrb1, Cyb561a3, Sae1,
Psma1, Ckap5, Mdh2, C18h18orf32, Tmem97, Uso1, Kifc1, Sec11a, Khk, Cd63, Slc25a20, Msh2, RGD1561181, Rps17, Psmd11, Ypel4, LOC366772, Atad2, Eif2b4, Canx, Pola2, Rec114, Ucp2, Cxcl12, Emb,
Slc3a2, Pck2, Cyb5a, Sdf2l1, Urod, Casp2, Zmat2, Pcolce, Atg101, Spc25, Minpp1, Ciapin1, Akr1b1, Adra1b, Rsad2, Ncaph2, Ptpa, Creg1, Calm2, Atosb, Tyrobp, Ttyh3, Psme1, Bpgm, Ramp2,
Asns, Grn, Prkag1, Tuba1b, Lat, Tpd52l2, Srd5a3, Gpx3, Cxcl10, Tmem256, Unc50, Rps19, Ldha, Hprt1, Psmc1, Hmga2, Dennd4b, Sp140, Flna
